Organism: Homo sapiens
Source: Harmonizome dataset NIBR DRUG-seq U2OS MoA Box Gene Expression Profiles
Set type: drug perturbation
Association: gene-drug perturbation associations by differential expression of gene following drug perturbation
Measurement: gene expression by RNA-seq

Increased expression (7):
- RPL31 (ribosomal protein L31)
- TRMT112 (tRNA methyltransferase activator subunit 11-2)
- ATP5MF (ATP synthase membrane subunit f)
- FAU (FAU ubiquitin like and ribosomal protein S30 fusion)
- RPS19 (ribosomal protein S19)
- COX5B (cytochrome c oxidase subunit 5B)
- TMSB10 (thymosin beta 10)

Decreased expression (3):
NFKBIA, LRRC37B, RPL11

Set: BA-86-YY52_0.01uM
Dose=0.01uM, (2S,7R)-4-methyl-4,9-diazatetracyclo[7.6.1.02,7.012,16]hexadeca-1(15),12(16),13-triene, 5-HT2C Antagonists;5-HT2B Antagonists targeting HTR2B, HTR2C (Novartis, 14988831)
Link: https://pubchem.ncbi.nlm.nih.gov/compound/14988831
